Trichloroethane-3000 mg/kg in Water-Rat-Liver-5d
Rattus norvegicus, Enrichr library DrugMatrix

Set type: genes differentially expressed in rat or human cells and tissues after a compound
Resource: https://ntp.niehs.nih.gov/drugmatrix/

Up-regulated or higher (310):
Atp1b1, Wfdc2, Usp3, Cp, Prodh1, Coq3, Sar1b, Ptcd3, Trap1, Irf9, Zc3h15-ps3, Dus1l, Ubl3, Tob2, Nme2, Abcb11, Naxe, Itih3, St3gal6, Cops4, Rps5, Ttn, Pc, Fahd2a, Mrpl41,
Npc2, Rbp1, Pacc1, Serpina3n, Arl6ip5, Apoe, Eif4a1, Hexa, Rsl1d1, Carhsp1, Gmfg, Atp5f1c, Use1, Txn1, Rnaset2, Gstp1, Rpl32, Ivd, Haao, Apoa5, Ndufa3, Hp, Rnf7, Macrod1, Gnmt,
Klf9, Trappc6a, Psme2, Enc1, Pfdn5, Diaph1, Tfam, Dusp11, Rexo2, Irf7, Rps20, Gsta3, Maob, Eci3, Rfc1, Asgr2, Depp1, Gstt1, Sdhd, Rbbp7, Eif3h, Rida, Crem, Cyp2j3, Rnf128,
Lypla1, Arl4a, Washc3, Dcxr, Psma6, Il6r, Rab17, Nop10, Slc22a18, Itih4, Psmd5, Lipc, Rps7-ps20, Dhrs1, Dyrk2, Hrg, Cd14, Ctsl, C1qa, Pdcd2, Uqcrh, Serpina10, Agt, Timm13, Rpl29,
Ugt2b15, Cmpk1, Cox14, Lmbrd1, Tsku, Wtap, Cyp2c22, Orm1, Adtrp, Tpsb2, Eef1b2, Tst, Pon1, Glrx3, Ephx2, Hadh, Ppp1r3c, Eif2s2, RGD1564906, Slco2b1, Psmb7, Acox2, Sdhb, F10, C3,
RGD1309362, Dgat2, Urod, Ndufb5, Plcg1, Dhrs3, Usp18, Apoc1, Kctd6, Cdo1, Pdcd6ip, Atg12, Rps6, Luc7l2, Decr1, Itpa, Smpdl3a, Glyatl2, Laptm4b, Gckr, Cops2, Avpr1a, Fcgrt, Agxt2, Mrpl16,
Psmc2, Nudt4, C1qc, Jtb, Mmp14, Serpina3m, As3mt, Nupr1, Tbca, Cfi, Rcbtb2, Aif1, Gstt3, Hnrnpm, Aox1, Rnase4, Serpina3c, Pitpnb, Memo1, Qprt, Eif5, Tmem256, Cldn3, Aadac, Amfr,
Fmc1, Apoa2, Mat1a, Psmd12, Mfsd2a, Atp5f1a, Nop53, Mrps35, Nr0b2, Ndufb8, Cyp3a18, Sod1, Serping1, Stard10, Cyp2a2, Naxd, Ufsp2, Rpl12, Trpm7, Emc3, Ip6k1, Mrpl14, Eif2s1, Asgr1, Rps8,
C9, Ube2l6, Ehhadh, Vmp1, Dpp4, Alad, Bri3, Abat, Ndufb7, Mif, Hacl1, Rtcb, Nr1h3, Micos10, Cmbl, Cox7b, Gck, Pfkfb1, Mrpl9, Gbe1, Ndufv2, Ifrd1, Pon2, Fabp1, Clta,
Sult1a1, Polg2, Plaat3, Reep6, Babam2, Tmem14c, C4bpb, Vkorc1, Dnajc15, Tgoln2, Mrps33, Psme1, Fasn, Atp5mf, Os9, Pkdcc, Churc1, Ppcs, Rps3a, Ugp2, Chchd3, Olr1, Etfb, Irf2bpl, Comt,
Clybl, Selenbp1, Zfp354a, Yipf1, Pcca, Acly, Rps17, Atp5po, Ang, Sult2a1, Cnppd1, Hsd17b10, Ndufs7, Cdc42ep4, Cfap20, Gusb, Chdh, Mrpl28, Sds, Sdc2, Tmed7, Timm8a1, Clk4, Khk, Mrpl30,
Pfdn1, Echdc2, Mrps18a, Rps15, Cyp2c6, Rpl35a, Azgp1, Nme3, Tbce, Gchfr, Bckdhb, Fuca1, Nedd8, Pnp, Samm50, Fmo5, Tsc22d3, Oas1k, LOC120101643, Trappc13, Clpx, Cyp7a1, Osbpl9, Psma5, C5h1orf50,
Vdac3, Herpud1, Akr1c14, Pgcka1, Pbld1, Acadl, Retreg1, Cpb2, Chmp5, Pmpca

Down-regulated or lower (290):
Ran Acsl1 Prph Tagln2 Stmn1 Gmppa Snx3 Btg2 Nrep Tubb4b Sccpdh Tuba1b Slc27a2 Lage3 Hprt1 Sert1 Snw1 Gk RGD1565157 Psmd6 Creld2 Kmt2b Pck1 Spon2 Gdi2
Slc2a2 Slc34a2 Gda Cbs Sdf2l1 Ybx3 Atp5f1d Ddx6 Btf3 Fkbp11 Slc38a2 Abcb6 Nfe2l2 Pmvk Prkd3 SULT1C1 Tmbim6 Mrps25 Inmt Slc22a7 Ddc Pttg1ip Pdia4 Rai14 Akr1d1
Igfbp3 P4hb Fbp1 Nit2 Ssr2 Dmgdh Rpl10 Id3 Mtarc1 Gstm1 Rraga Alb Nlgn2 Icam1 Tsc22d1 Cela1 Ctsc Slc38a3 Shmt2 Tm4sf4 Dpys LOC685548 Tubb5 Hsd3b7 Kynu
Selenof Sc5d Srrm2 Tmed2 Ibsp Isca2 Fth1 Urah Eln Vps25 Cyp1a2 Ammecr1l S100a16 Atp5mc3 Phb2 LOC120102456 Abcc6 Copa Adh1c Npm1 Phlda3 Acaa1b Mtarc2 Ppp2r1b Dhtkd1
Azi2 Pabir1 Cavin3 Akr7a3 Gc Creg1 Mpnd Rpl39 Pdia5 Kmo Psmd3 Ldha Slc66a2 Cyb5a Tspan12 Lcat Idh3g Timm10 Marchf6 Rnf5 Abhd14b Mvk Acadvl Pnrc1 Csrp1
Prdx1 RGD1565889 Nsdhl C13h1orf115 Crot Dnpep Atp6ap2 Slc16a1 Ftcd Cideb Dab2ip Fetub Rnf10 Ccdc47 Tram1 Ltbp4 Trir Cxxc5 Prdx2 Copb2 CES5 Msmo1 Gars1 Rpp14 Clu
Lamtor2 Psma1 Wbp2 Arf4 Tpt1 Plk2 Selenop Gadd45a Rpl23 Hspa5 Mal2 Perp Fcna Banf1 Swi5 Copz1 Bsg Mvd Dohh Ei24 Timm23 Ca3 Srsf5 Ldhal1 Spp2
Osgin1 Mrfap1 Bkgd Ubqln1 Serp1 Rarres2 Erp29 Dnajc3 Hsd17b2 Nipsnap3a Lman1 Acaa2 Akr1a1 Zfp598 Hao2 Sigmar1 Adora3 Pcbp1 Psmd4 Vps51 Plbd2 RGD1561181 Tmem176a Katnbl1 Xylb
Smad5 Hspa8 Ugdh Canx Mrps5 Smim14 Pigr Cxcl1 Asic3 Sult1e1 Pecr C4bpa Manf Lamp2 Mbl1 Pgrmc1 Ube2b Srd5a1 Ndufb10 Cyp2c11 Zfp36l1 Fads1 Uso1 Grpel1 Slc22a1
Clp1 Fkbp1a C18h18orf32 Tmem97 Psma4 Pemt Tmed9 Cyp51 Nedd4 Map2k5 Popdc2 Ssr3 Serpind1 Hmgn1 Txnip Stac3 Stt3b Suclg1 Foxa2 Ncln Csad Thada Alas2 Slc25a25 G0s2
Hal Acsl3 C5h1orf210 Gamt Pdia3 Mpc1 Adi1 G6pc1 Prodh2 Vtn Cd74 Med1 Fmo1 LOC100125365 Cyp2e1 Ppp1cc Fgb Plpp3 Rab5if Fabp7 Fos Acox1 Rps19 Rps11 Fam162a
Pah Gsta2 Hspe1 Cycs Plg Kcna2 HSD3B Vegfa Kdelr2 Slc10a1 Hpn Vps29 Sparc Slc25a30 Idi1
